Organism: Homo sapiens
Source: Enrichr library Diabetes Perturbations GEO 2022
Set type: genes differentially expressed in disease samples or models against controls
Resource: https://appyters.maayanlab.cloud/#/Gene_Expression_T2D_Signatures

Up-regulated or higher (202):
MC4R, IGDCC3, FEV, CD109, GHRL, PET117, GRP, ARG1, KLRD1, RAD54B, RTP1, MCEMP1, ICOS, OPRL1, DPYSL5, PBK, CFI, CYTL1, POU2AF1, GP9, ZPLD1, GALNT13, KLHL14, CLDN11, OTOF,
PDE6C, MCOLN2, HS3ST5, IRX2, TTK, DNAH11, PDK4, NWD2, PIF1, MKI67, RBP3, P2RX2, SAMD5, PRRT4, LINGO3, CACNG4, GFRA3, OLFM3, ADCYAP1, TAC1, HHATL, IRX1, CRHR1, ADAMTS20, ZBTB7C,
NEFL, UGT1A9, SERTM1, ASTN2, NSG2, BTLA, FAM181B, PPFIA2, GFAP, HAVCR1, KCNA1, PRTG, PEG10, AVPR1B, ARX, B3GNT5, NPY, DOK7, NTNG1, C1QL2, MYO7B, PPP1R36, KCTD19, PRSS3, TRPC5,
CHRNA4, AMELX, RIMKLB, GRID2IP, CLDN9, LTB, CCR6, PYY, LRRC63, SELL, FGF14, ASPHD2, ADAMTS18, NME9, ADD2, SOX2, SLC28A2, CCDC13, PPP1R17, SST, BLK, POU6F2, PHOX2A, COCH, ST8SIA2,
FCRLA, LRRN3, CHST9, KCNK3, FCMR, FFAR4, PRSS12, STXBP5L, IL27RA, ZBED6, PRPH, ANKRD34C, GPR174, CD22, PDZRN4, GHSR, UNC5C, TAS1R2, NPTX2, GRIA3, XIRP1, WBP2NL, ART1, PHOX2B, RGS13,
VIP, TOX2, NRCAM, PRR16, CKAP2L, SUSD5, COLQ, ATCAY, MYB, CACNG5, NELL2, MCOLN3, SOST, ABCC12, FSD1, GCG, CPLX1, TNFSF14, EDN3, SYNDIG1, FAIM2, STAC2, CD19, DLK1, F5,
RBP4, CPLX3, MEIKIN, CYP1A1, MSTN, SLITRK1, CD79B, MYO3A, PPY, EEF1A2, MCTP2, TRPA1, GAP43, GREM2, SSTR2, WNT6, KYNU, ATP2B3, AURKB, SLC18A3, CXCR5, COL11A1, NDST4, FAM184B, EPB41L4A,
DAB1, PCNX2, TCF7, GPR87, IGF2BP2, CLEC2L, CDC25C, B3GAT1, RELN, GDF7, TMPRSS5, MSLN, GAL, CLGN, NRSN2, HTR3A, SLC5A7, NKX6-3, CSN2, TRPM6, CHL1, FLRT3, PAX5, FAM131B, KCNJ12,
MAGEL2, BUB1

Down-regulated or lower (151):
MC5R, PKNOX2, CLHC1, SHH, FOSB, DDI2, GPNMB, RASD2, DRD2, REG3A, TCEAL6, APOC1, NRG3, LCT, GABRR2, TNN, LRRC19, GSTA1, NTN1, CXCL1, PCDHB11, BRINP2, HAPLN3, TLR5, FGG,
CD300LB, RFX4, IGFN1, REG3G, PRSS23, DRC5, BHMT, PRR19, LIPC, IQSEC3, OTOP2, CLCA2, FGA, HSD17B6, LIN7A, ANKRD34B, KNG1, EGLN3, ABO, KCNS3, CCDC85A, AGR2, NOS2, FOXD2, APOA5,
CCL11, CMA1, APOC3, SLC35F4, GUCY2C, PTER, SMOC1, SOD3, NPR3, ABCC6, CCDC33, PRND, RGS1, CD200R1, GIP, HRCT1, SCT, STK33, PAX8, CYP1A2, TMT1B, JAKMIP2, BRINP1, MFAP4, RASL10B,
ALDH1A3, CYP2E1, GABRR1, CPZ, PRSS16, APOB, ART4, SERPINA7, NNMT, PCDHB10, FOXS1, MMP3, CLDN2, LMO1, COL19A1, LCN2, LRRIQ4, EPHB1, SLC27A5, KCNK10, SCGB3A1, SAA2, SAA1, UGT2A3, RAPGEF5,
PSPN, CXCL2, TSPAN1, LAMA5, CLCA1, IFITM5, PRAP1, GALNT5, CD5L, CYP1B1, CPNE4, HPX, NRXN3, ALB, VSTM2A, P3H2, RNF17, IGFBP2, AHSG, CPS1, BHLHA9, HP, ATP6V1C2, CCL7, ITIH3,
METRNL, GABRA4, APCS, CD207, PLG, BCAT1, APOH, PDZRN3, C1QTNF1, NMUR2, KLHL29, HOXC5, PZP, APOA1, TMEM45A, ADGRG7, CXCR4, AGXT, AASS, SPSB4, FHL2, ZFP57, SPRR1A, DAPK2, UGT1A1,
ACOT12

Gene list: GSE153222 FatDiet 24Wks Mm Islet
Study: GSE153222
